Gene set: CRCGN014_HEPG2_3H:B06
Species: Homo sapiens
Database: Harmonizome dataset Carcinogenome Chemical Perturbation Carcinogenicity Signatures
Description: n-(9-oxo-9h-fluoren-2-yl)acetamide 20.23 um perturbation at 3 h in HEPG2 (Carcinogenome)
Set type: small molecule perturbation
Association: gene-small molecule perturbation associations by differential expression of gene following small molecule perturbation
Measurement: gene expression by L1000 assay

Increased expression (24):
CXCL2, HMOX1, MAP7, PPARG, TXNRD1, IDE, GNAI1, NUDT9, CCNA1, ABHD4, MLLT11, NOSIP, LPAR2, CRTAP, HSPA1A, INPP4B, SLC27A3, CGRRF1, C5, RAP1GAP, FOSL1, SNX7, CSK, RFNG

Decreased expression (17):
CCNB2, COG2, ITFG1, DNTTIP2, PARP2, OXA1L, TCEAL4, NFKBIA, WDR7, TBC1D31, DENND2B, RALA, HERPUD1, CDC20, EIF5, PLEKHJ1, PIK3R4
